# CPC001 HCC515 24H-dihydro-beta-tubaic acid-10.0

Organism: Homo sapiens
Source: Enrichr library LINCS L1000 Chem Pert
Set type: genes differentially expressed after treatment with a drug or compound
Resource: https://clue.io/

Up-regulated or higher (154):
AAGAB, ABCB6, ABHD6, ABI2, ACD, ADRA1A, ALPK1, APMAP, ARSD, ASB4, BCAR3, BNIP3, BRD3OS, CAST, CCDC30, CD163, CD4, CDC14B, CDH3, CDK7, CEP76, CLCNKB, CLIP1, COPS7B, COPS8,
CPD, CPNE6, CPOX, CTNNAL1, CTSE, CUL9, CXCL2, CXCR5, CYP2E1, DBP, DEFB1, DENND1B, DICER1, DNMT1, DTNA, DUSP7, DYRK4, ECPAS, ENPP1, EPS8, FBXO24, FERMT2, FGFR4, FSD1, GFUS,
GOLT1B, GTPBP8, GULP1, HAVCR1, HLA-DRA, HTT, HUNK, HUS1, IFT122, IFT81, IGHM, IGHMBP2, IL16, IL6ST, ITGB1BP1, ITPR1, JAG2, KAT7, KCNJ5, KCNQ2, KCTD7, KERA, KHDRBS3, KIAA0319L, KLHL35,
KLHL9, KNG1, LGALS8, LGR4, LMO4, LMX1B, LRTM1, MARS1, MAU2, MEAK7, MLEC, MMP2, MOG, MPP3, MPZL1, NCAPD2, NCKAP1, NEUROD6, NFKBIE, NPBWR2, NPR1, NPRL3, NRIP2, NRIP3, NRXN2,
NRXN3, NTRK2, OGT, OR10J1, OSBPL7, P2RY13, PAX4, PCBD1, PDE4DIP, PDGFRL, PHKA1, PIP4K2A, PLCE1, PMP22, POGLUT2, PPP2R5D, PPP6R1, PRDM10, PRDM16, PRKX, PRR16, RELB, RENBP, RNF19B, RPAIN,
RTN3, SASH3, SFRP1, SMPD1, SNAP25, SNX11, SOS2, STK38, SUB1, SYT11, TAFAZZIN, TAPBPL, TBC1D1, TBX10, TCP11L1, TJAP1, TM4SF1, TM9SF1, TMEM161A, TMEM230, TMPRSS3, TOMM34, VAMP4, WASHC3, WSB1,
XPNPEP1, YME1L1, ZBTB24, ZNF10

Down-regulated or lower (87):
- ABCC3 (ATP binding cassette subfamily C member 3)
- ACSBG1 (acyl-CoA synthetase bubblegum family member 1)
- ADAM28 (ADAM metallopeptidase domain 28)
- AKR1C1 (aldo-keto reductase family 1 member C1)
- AP1M2 (adaptor related protein complex 1 subunit mu 2)
- APOC4 (apolipoprotein C4)
- ARHGAP35 (Rho GTPase activating protein 35)
- ARTN (artemin)
- ATF4 (activating transcription factor 4)
- ATP4A (ATPase H+/K+ transporting subunit alpha)
- ATP6V1D (ATPase H+ transporting V1 subunit D)
- ATP6V1F (ATPase H+ transporting V1 subunit F)
- ATXN7L1 (ataxin 7 like 1)
- BABAM2 (BRISC and BRCA1 A complex member 2)
- BCAT1 (branched chain amino acid transaminase 1)
- BEX4 (brain expressed X-linked 4)
- C10orf95 (chromosome 10 open reading frame 95)
- C2orf68 (chromosome 2 open reading frame 68)
- C2orf72 (chromosome 2 open reading frame 72)
- CACTIN (cactin, spliceosome C complex subunit)
- CALCOCO1 (calcium binding and coiled-coil domain 1)
- CALM1 (calmodulin 1)
- CAP2 (cyclase associated actin cytoskeleton regulatory protein 2)
- CASP10 (caspase 10)
- CCDC33 (coiled-coil domain containing 33)
- CCDC40 (coiled-coil domain 40 molecular ruler complex subunit)
- CCNF (cyclin F)
- CD59 (CD59 molecule (CD59 blood group))
- CEBPE (CCAAT enhancer binding protein epsilon)
- CENPM (centromere protein M)
- CENPS (centromere protein S)
- CEP83 (centrosomal protein 83)
- CGREF1 (cell growth regulator with EF-hand domain 1)
- CIB2 (calcium and integrin binding family member 2)
- CLDN7 (claudin 7)
- CLEC4M (C-type lectin domain family 4 member M)
- CNTLN (centlein)
- COL8A1 (collagen type VIII alpha 1 chain)
- CTBP2 (C-terminal binding protein 2)
- CYP17A1 (cytochrome P450 family 17 subfamily A member 1)
- DCPS (decapping enzyme, scavenger)
- DEPDC1 (DEP domain containing 1)
- DHRS2 (dehydrogenase/reductase 2)
- DHX9 (DExH-box helicase 9)
- DICER1 (dicer 1, ribonuclease III)
- DLEC1 (DLEC1 cilia and flagella associated protein)
- DPYD (dihydropyrimidine dehydrogenase)
- DSCR4 (Down syndrome critical region 4)
- ERBB3 (erb-b2 receptor tyrosine kinase 3)
- ERG (ETS transcription factor ERG)
- ESRRA (estrogen related receptor alpha)
- EXOC7 (exocyst complex component 7)
- F11R (F11 receptor)
- FDPS (farnesyl diphosphate synthase)
- FH (fumarate hydratase)
- FOXD2 (forkhead box D2)
- G6PC2 (glucose-6-phosphatase catalytic subunit 2)
- GNB5 (G protein subunit beta 5)
- GP2 (glycoprotein 2)
- GSK3A (glycogen synthase kinase 3 alpha)
- GUCY1B1 (guanylate cyclase 1 soluble subunit beta 1)
- GULP1 (GULP PTB domain containing engulfment adaptor 1)
- HADHB (hydroxyacyl-CoA dehydrogenase trifunctional multienzyme complex subunit beta)
- HCG4B (HLA complex group 4B)
- HFE (homeostatic iron regulator)
- HHEX (hematopoietically expressed homeobox)
- HNF4A (hepatocyte nuclear factor 4 alpha)
- LINC00588 (long independently transcribed non-coding RNA 588)
- NOSIP (nitric oxide synthase interacting protein)
- NTRK2 (neurotrophic receptor tyrosine kinase 2)
- NXT1 (nuclear transport factor 2 like export factor 1)
- PARP2 (poly(ADP-ribose) polymerase 2)
- PPIG (peptidylprolyl isomerase G)
- PRB1 (proline rich protein BstNI subfamily 1)
- PVRIG (PVR related immunoglobulin domain containing)
- SGF29 (SAGA complex associated factor 29)
- SLC25A5 (solute carrier family 25 member 5)
- SPX (spexin hormone)
- TMEM267 (transmembrane protein 267)
- TNFRSF4 (TNF receptor superfamily member 4)
- UTP25 (UTP25 small subunit processome component)
- YJU2 (YJU2 splicing factor homolog)
- ZNF287 (zinc finger protein 287)
- ZNF821 (zinc finger protein 821)
- ZNF83 (zinc finger protein 83)
- ZNF862 (zinc finger protein 862)
- ZNF91 (zinc finger protein 91)
